Ampiroxicam-94 mg/kg in CMC-Rat-Kidney-5d
Rattus norvegicus, Enrichr library DrugMatrix

Set type: genes differentially expressed in rat or human cells and tissues after a compound
Resource: https://ntp.niehs.nih.gov/drugmatrix/

Up-regulated or higher (329):
Ndel1, Decr1, Rab5if, Csde1, Lamp1, Tmem252, Dstn, Txn1, Abcb10, Rpl23, Palm2akap2, Gadd45a, C1qb, Glyatl2, Use1, Hrg, Dlc1, Lgals3, Lcn2, Creld2, Gdf15, Hspa5, Tsc22d3, Apoo, Rpl12,
Tpt1, Rpl32, Rps20, Klf6, Stat3, Jam2, Rps8, Ccl2, Bsg, Tyrobp, Cryz, Cxcl11, Lcp1, Egr2, Cnot8, Ddx6, Hmgn1, Dus1l, Khk, Ctbp1, Ntmt1, Mmp2, Fgl2, Eif5, Hnrnpf,
Retsat, Ifrd1, Macrod1, Ndrg1, Ldhb, Rps19, Ctsl, Camk2n1, Fhl1, Hmga2, Gsta2, Klf9, Rgs2, Fads1, Plac8, Mgat3, Ldha, Litaf, Hibadh, Dusp5, Uap1l1, Cxcl10, Rnls, Nqo1, Junb,
Lyplal1, Ppargc1a, F3, Cyp4a8, Jun, Pcsk7, Tcp1, H1f0, Tsc22d1, Rnf130, Snw1, Gsta3, Ppp2cb, Tbca, Gstp1, Il33, G6pc1, Aldh6a1, Adamts1, Cd74, Rarres2, LOC494529, Cnn3, Atp5f1a, Depp1,
Sik1, Pecr, Fcgr3a, Inmt, Ybx3, Atf3, Epcam, Banf1, Ier2, Ctsd, Mtarc2, Prph, Hdip1, Irf1, Chkb, Wfdc2, Acaa1b, Pgam1, Psmb7, Herpud1, Ppp1cb, Dnaja2, Fahd2a, Slc7a12, Spp1,
S100a9, Glod5, Chchd3, Bmp4, Mrps35, Cth, Ndufb5, B3galnt1, Chd1l, Emc3, Agxt2, Pxmp4, Crem, Scn4a, Atp6v1c1, Gda, Snrpel1, Hnrnpa1, Pck1, Cpq, Acox1, Adh1c, Tpm2, Klk1b3, Hspa8,
Rab29, Rps11, Atp5mc3, Kmo, Dync1li2, Ankrd37, Bhlhe40, Usp2, Cyp2e1, Apoe, Vegfa, Selenof, Wdfy1, Tagln2, G0s2, Csad, Dnajb9, Jade1, Srsf5, Tpm4, Clta, Tprg1l, Emd, Tmem256, Rida,
Dst, Ran, Id3, St3gal5, Tacr1, Dpp7, Popdc2, Nat8f3, Cp, RT1-DMb, Hpgd, Rps3a, Zfp354a, Nr1h4, Cxcl1, Nlgn2, Tfrc, Ikzf5, Ren, Gstt3, Btg2, Slc25a25, Ephx2, Rps17, Fam107b,
Snx2, Ube2b, Slc4a4, Id1, Ddx24, St3gal6, Plpp3, Ubl3, Plpbp, Ptcd3, Tnfrsf12a, Hprt1, Cox7b, Sephs2, Ndfip1, Cebpd, Egr1, Slco1a8, Zfp36l1, Defb1, Zfand6, Scoc, Selenbp1, Pnrc1, Npm1,
Ccl6, Acsm2, Crb3, Plat, Rbbp7, Mgp, Sat2, Dcn, Clk4, Ctss, Acaa2, Acsl4, Wdr36, Raly, Cdkn1a, RGD1561181, Pgk1, Cldn3, Etnk1, Ehhadh, Sult1a1, Alox15, Fos, Txnip, Klf4,
Cyp1a1, Gnpnat1, Rab17, Ldhal1, Acat1, Ccnl1, Ednrb, Acadl, Ccn1, Rps6, Nop53, Tmem11, Ubqln1, Acta2, C1qa, Nfe2l2, RT1-Da, Ugdh, Mrpl30, Tceal8, Rpl10a, Rpp14, Mpp1, Ripk4, Mgst1,
Mrpl16, Gpx3, Anxa1, Thnsl2, Ccn2, Csrp1, Eif4e, Slc25a33, Cox7a2l, Nsa2, Lyz2, B3GNT1, Hadh, Ahcy, Etf1, Tgif1, Slc6a8, Per1, Creg1, Bkgd, Alas2, Tmem150a, Chmp5, Glul, Snx5,
Adora3, UGT1A6, Eci3, Hspe1, Grpel1, Psmd6, Pmvk, Ppcs, Bcas2, Tor1aip1, Rpsa, Inhbe, Psma6, Tmem176a, Tmbim6, Hopx, Aif1, Eef1b2, Slc38a3, Rin2, Sdcbp, Gem, Ugp2, C1qc, Zfp36,
Ptprj, Cdc50a, Rassf1, Vmp1

Down-regulated or lower (271):
Aadat, Abhd14a, Abhd14b, Acadm, Acss2, Acy1, Auh, Agrn, Ak3, Ak4, Akr1a1, Akr1b1, Akr7a3, Amfr, Ankib1, Anp32a, Anp32e, Anxa5, Ap2m1, Apcs, Arl2bp, Aspa, Atp5f1d, Atp5mc1, Atp5mc2,
Atp5mf, Atp5pb, Bckdhb, Bckdk, C13h1orf115, C13h1orf116, C1qbp, C20h6orf136, Ca3, Calm3, Cavin3, Cbx6, Ccz1, Cd63, Cdhr5, Cdipt, Cdo1, Cela1, Churc1, Ciapin1, Cidea, Ckap5, Clcnka, Cltc, Cltrn,
Cmpk1, Cmtr1, Cndp1, Coa5, Col4a5, Comt, Copa, Cope, Cops9, Copz1, Cotl1, Cox5a, Crat, Crtap, Cxcl12, Cycs, Dao, Ddc, Ddx54, Degs1, Dhtkd1, Dio1, Dis3l, Dpp4, Dusp7,
Echdc1, Eef2, Egf, Ehd1, Eif4g2, Eln, Enpep, Espn, Ethe1, Fabp4, Fam111a, Fbln5, Fbp1, Fbxo9, Fbxw5, Fmo1, Fth1, Furin, Fxyd2, Gabarap, Galnt11, Gatm, Gc, Gclc, Glb1,
Gng13, Gp2, Grhpr, Gucy1b2, Guk1, Hand1, Hao2, Hdac6, Higd2a, Hipk1, Hsbp1, Hspb6, Iah1, Ibsp, Igfbp5, Igsf11, Ip6k1, Isyna1, Kank1, Kat2b, Kdelr1, Kgd4, Kifc1, Klc1, Pnp,
Krt7, Lamtor1, Lgals8, LOC690109, Lrp2, Lrpap1, Lrpprc, Lsm14a, Maf, Magt1, Man2c1, Map4k3, Marchf6, Mat2b, Mavs, Mbd3, Mdh2, Miga2, Mpc1, Mrfap1, Mrpl15, Mrpl17, Mrpl28, Mrps27, Msl2,
Msmo1, Msrb1, Myh9, Ndufa3, Ndufb10, Ndufb7, Ndufb8, Necap1, Nek7, Nherf1, Nid2, Nipsnap1, Nisch, Nme2, Nomo1, Nptxr, Nr0b2, Nr2f2, Nudt7, Ola1, Osbpl9, Oxsr1, Pabir1, Pacc1, Pah,
Pcolce, Pdcd7, Pklr, Plbd2, Plcg1, Pmm2, Pnpla2, Ppfibp1, Ppp1cc, Ppp1r1a, Prdx1, Prelid1, Prodh2, Psat1, Psmb2, Psmb3, Psmd11, Psmd2, Psmd3, Psme1, Psph, PTHR1, Ptpa, Pts, Pttg1ip,
Pyroxd2, Rab11fip5, Rbp1, Rdh16, RGD1564906, RGD1565889, Rnf128, Rnpep, Rpl39, Rpl6, Rtl8a, Rufy1, Samm50, Sc5d, Sdhb, Sdhd, Selenop, Septin4, Sgta, Shmt2, Slc19a1, Slc22a1, Slc22a12, Slc22a18, Slc22a2,
Slc22a5, Slc25a3, Slc25a30, Slc29a3, Slc35b3, Slco1a1, Smad5, Smpd1, Sostdc1, Sparc, Spp2, Sptbn1, Srrm2, Sult1c2a, Sumo3, Sypl1, Tceal9, Tff3, Thap3, Timm17a, Timm8a1, Tln1, Tmed2, Tmed7, Tmem14c,
Tmem50a, Tmem50b, Tmlhe, Tns1, Trappc1, Tspan3, Txndc15, Ucp1, Umod, Upb1, Uqcrc2, Uqcrh, Urod, Vkorc1, Vps25, Vps29, Wbp2, Wdr13, Xylb, Zdhhc16, Zfp219
